Organism: Homo sapiens
Source: Enrichr library LINCS L1000 Chem Pert Consensus Sigs
Set type: genes differentially expressed after treatment with a drug or compound
Resource: https://maayanlab.cloud/sigcom-lincs/#/Download

Up-regulated or higher (247):
A2M ABLIM1 ACP2 ADA2 ADAM12 ADAM22 ADGRG2 AGT AHCYL2 AKAP8 ALDH5A1 ANK2 ARHGAP25 ASCL1 ATP1A2 ATP2A2 BACE1 BANK1 BASP1 BHLHE41 BID BPIFA1 BTBD3 C1QA C1QB
C1S CADM1 CADPS2 CBFB CCL22 CCN2 CCNB2 CCNF CCR7 CD40 CDC20 CDH11 CIT CLDN10 CLU COG2 COL15A1 COL6A1 CPB1 CPE CRABP2 CSTA CTNNAL1 CXCL12 CXCL13
DACT1 DAG1 DCAF10 DENND2D DHRS2 DLK1 DNAJB6 DNALI1 DNM3 DRC9 EEF1A2 EEF1D EGFL6 EHD3 EIF4H ENPP2 ENPP4 EPB41L4B ERBB4 ESR1 EXT1 F8 FABP6 FAIM FCHSD2
FOXM1 FUT9 FXYD6 FZD10 G3BP1 GALC GALNT14 GALNT6 GATM GDPD5 GOLGA8A GOLM1 GPC3 GPC4 GPER1 GRAMD1B GREB1 GSE1 HMGB3 HMGN5 HNRNPA2B1 HNRNPM HSPA1A IARS2 IGFBP5
IMPDH2 IRAK1 IRF8 JADE2 KAZN KCNK3 KIF4A KIF5C KLK6 KRT6A LAMP3 LAPTM4B LAPTM5 LGALS3BP LGR4 LMNB1 LMO2 LMO4 LPCAT1 LYN LYZ MAN1C1 MAPK1IP1L MAPKAPK5 MARCKS
MCUR1 MEF2C MID1IP1 MMP2 MRPS28 MS4A1 MSLN MSMB MT1E MT1F MT1G MT1H MT1HL1 MT1X MT2A MTMR11 MYBL1 NAP1L3 NCAM1 NEFH NEO1 NOVA1 NSDHL NTS OLFM1
P4HTM PABPC4 PAEP PBX1 PBX3 PCSK5 PEA15 PEG3 PHKA1 PITPNC1 PLAC8 PLAT PLEKHM1 PLIN2 PLLP PLPPR1 PMP22 PPP1R13B PPP1R3C PPP2R3C PSMB10 PTCH1 PTGES PTN PTPRN2
RAB33A RASSF2 RASSF4 RBM47 RBP1 RELB RFC2 RFTN1 RHOB RHOF RNF130 RNF167 ROBO1 RRP12 RRS1 S100A7 S100A8 S100P SCARB2 SCD SCG2 SCG5 SEMA3C SEMA5A SFN
SGMS1 SI SIDT2 SIRPA SLC22A4 SLC6A8 SMAD7 SNAP25 SNX7 SPARC SPARCL1 SPOCK2 SPON1 SPRR1B SPRR2B SPRR3 SSPN STAR STXBP2 TARBP1 TBC1D9 TBC1D9B TCEAL2 TCF4 TCTN1
TGFA TGFBI TIMP1 TM9SF3 TMEM45A TMT1A TNS1 TOR3A TRAF3IP2 TRIB2 TRIM8 TRMT5 TSPAN12 TUBA1A TYMP UGT2A3 VWF WWOX ZCCHC2 ZMIZ1 ZNF395 ZNF423

Down-regulated or lower (245):
ACAA1, ACSF2, ACSL1, ACTG2, ACVR1B, ADGRG6, ADM, ADRB2, AK4, ALOX15B, ANO10, ANXA10, ANXA2, AREG, ARG1, ASPN, ATP6V0E2, BAMBI, BARD1, BCHE, BCL11B, BECN1, BLVRB, BMP4, C3AR1,
C4BPA, C4BPB, CALCOCO2, CASP4, CASP7, CCL2, CCR2, CCS, CD3D, CD44, CD69, CD9, CD99, CDC5L, CEACAM1, CEACAM6, CH25H, CHAC1, CHPT1, CHST12, CLDN8, CLEC2B, CNN1, CNPY3, COA3,
COL10A1, COL18A1, COMP, COX7A2, CPNE1, CST1, CXCL2, CXCL3, CXCL8, CYP3A5, CYP4F3, CYTIP, DAPK1, DAXX, DDIT4, DDX10, DEFB1, DHRS9, DKK1, DMAC2L, DPM3, DUSP10, DYNLRB1, ECI2, EFEMP1,
EFNA1, EGR3, ELOVL5, EMP1, EXOSC4, F12, F2RL1, FGFR4, FN1, FNBP1L, FOSL2, FOXO1, FRMD4B, FYB1, FZD7, GADD45A, GALNT3, GAS1, GATA2, GATA6, GBP2, GDF15, GGCX, GGH, GLO1,
GNG11, GNMT, GOLT1B, GPRC5A, GPX2, GRN, GSS, GSTA4, GSTM3, GTF2H5, GUCY1A1, GULP1, HGF, HLA-DPB1, HOXB2, HOXB7, HOXC6, HPSE, HSD17B6, IFI6, IL3RA, IL6R, IL7R, INHBA, ITGA5,
JMJD6, JUP, KLF6, KRT15, LAMB3, LEF1, LRRFIP1, LSM5, LYST, MAP4K4, MBOAT7, MCOLN1, MEA1, MEN1, MET, METTL5, MICB, MITF, MLPH, MPC2, MUC1, MYO1B, N4BP2L2, NAMPT, NAT1,
NDUFA3, NDUFB7, NEDD9, NETO2, NEU1, NFYA, NNMT, NOTCH1, NOTCH2NLA, NRGN, NRIP3, NUDCD3, OLA1, P4HA1, PCK1, PDE4DIP, PDLIM1, PFKL, PHACTR1, PHF20, PLA2G2A, PLAAT4, PMEL, POLR1C, POLR2E,
PRAF2, PRAME, PRKCH, PROM1, PRPF4, PSMD11, PTGER4, PTK2B, R3HDM4, RAB15, RABAC1, RAI14, RARRES1, RBP4, RBPMS, RCAN1, REEP5, RHOC, RPS4Y1, RRAS, RUNX3, S100A10, SC5D, SCAND1, SCPEP1,
SCUBE2, SDC1, SEC62, SELENBP1, SERPINE1, SH3BGRL3, SH3TC1, SLC19A2, SLC1A1, SLC25A37, SLC3A2, SLC7A5, SLPI, SNCA, SORBS3, SORD, SPP1, ST6GALNAC2, STC1, STEAP1, STK26, STX3, TAL1, TFF1, TFPI,
TGIF1, THBD, THBS1, TLR4, TM7SF2, TMEM126B, TMEM158, TNFRSF1B, TRAPPC6A, TSEN34, TYR, UGT2B15, UQCR11, VTCN1, XPO7, ZC3H13, ZC3H15, ZEB2, ZMYM2, ZW10

Gene set: LY-3000328
